# ZNF566

Organism: Homo sapiens
Source: CM4AI KOLF21J CRISPRi Gene Perturbation Atlas, Harmonizome

Up-regulated genes (244):
CFAP276, RBM12B, OR10A6, CERKL, TMEM239, GGT5, KLB, NR0B1, METTL18, HMGA1, CACNG7, FAM163A, HTR3B, UQCRH, OR2B6, CTXN3, AGAP5, VKORC1, QRFP, TPST2, CWC27, CST11, AVPR2, GP1BB, TBC1D26,
FMO3, H2AC20, CCDC9, SLC25A34, SLC38A8, POU3F2, RPL10, GPRIN1, RAX2, ACSM5, MYOC, ALDH3A1, FLG2, KLK15, C4BPA, TAF9B, LYPLAL1, STRIT1, PADI6, USP29, ACOT4, AKAP8L, BATF, ATP13A5, PPIC,
FSIP1, PMCH, MYO1G, GOLGA8R, GARS1, NPAS4, APEX1, OR51L1, GJA3, NKAP, ANKRD22, KLHDC7B, B3GALT4, FBXO22, PGBDF, WNT4, ARMH2, PLCH2, DUSP3, RTP3, CSF2RA, CIROP, ERVV-1, KHDRBS1, KIF4B,
CGA, TPSD1, NT5C1A, AGT, PPP1R14B, NUDT12, NCK1, GJD4, CCR4, MICB, RASGRP2, TPRX1, IL17REL, HES5, CFAP95, NFAM1, ELAVL4, LYPD5, ALAS1, APLNR, EOMES, TRPC5OS, CT55, PSMC6, SOX1,
PCSK9, HAX1, RHOXF2B, LY86, RPL18A, TM4SF20, HADHA, LYPLA1, SAA4, NMNAT3, ZNF831, RPL7A, GADD45GIP1, PTGDR2, RPSA2, CYP3A4, CCNP, YJU2B, ENOSF1, SCYL1, POLR3B, PFKFB2, IL9R, SEPTIN5, ISM2,
SLC7A10, BRDT, CHRM4, TMEM132E, SKIDA1, ODF1, ESRRG, TMPRSS15, USP26, GARIN3, CLN6, CASQ2, TSPAN3, EGR3, GOLGA8J, UGT1A8, DNAJB11, EMX2, KRABD4, TARS3, FTL, RAET1G, CLRN2, GPR150, ASB17,
CD80, CLEC4D, HTD2, RPL13, EBF2, RPL19, GBX2, ENTHD1, DNASE1L3, ACTR3, CAPN14, RPS15, ZNF84, STX17, WRAP53, RCVRN, KCNF1, KLK11, MRC1, RPS14, HMX1, MAD2L1, CCT8, OVOL3, HR,
PRSS22, COX4I2, PPDPFL, FBXL8, CRX, NRN1, BTC, FBL, OR2J2, MS4A6A, DNAJA4, SIRT5, TAS1R1, SCML4, KDSR, CPNE4, ZMYM5, HACD1, NUTM2D, ASAH2, PITPNA, LOX, NPIPB9, GPR85, EFCAB9,
LYPLA2, ANKRD66, GOLGA7B, MYBPC3, ZSCAN12, CNTF, GPX6, NXPE1, CDH26, PABPN1, SELP, FOXL2NB, BID, GGCT, AHDC1, MAPKAPK3, XCL1, SHLD2, PDLIM1, PCDHB6, DYNAP, PIH1D1, OR10G3, OR10H5, TMEM45B,
MDFIC2, SCPEP1, MIB2, HMX3, TUBA1B, LOC102724877, ADRA1B, GRXCR2, MAGEB3, TGM5, TC2N, C10orf62, SMIM41, C2CD4A, IL5RA, CCDC166, ASCL3, PTGIR, ZNF684
